Organism: Homo sapiens
Source: Enrichr library LINCS L1000 Chem Pert
Set type: genes differentially expressed after treatment with a drug or compound
Resource: https://clue.io/

Up-regulated or higher (85):
- CCL5 (C-C motif chemokine ligand 5)
- MIA2 (MIA SH3 domain ER export factor 2)
- CRAT (carnitine O-acetyltransferase)
- BLVRB (biliverdin reductase B)
- CACNA1D (calcium voltage-gated channel subunit alpha1 D)
- CTSB (cathepsin B)
- FERMT2 (FERM domain containing kindlin 2)
- PLS1 (plastin 1)
- AKIRIN2-AS1
- BIN3-IT1 (BIN3 intronic transcript 1)
- KCNN4 (potassium calcium-activated channel subfamily N member 4)
- EDA (ectodysplasin A)
- CAPN10 (calpain 10)
- CEP68 (centrosomal protein 68)
- VPS26C (VPS26 endosomal protein sorting factor C)
- ETV2 (ETS variant transcription factor 2)
- ADSL (adenylosuccinate lyase)
- ARIH1 (ariadne RBR E3 ubiquitin protein ligase 1)
- ATF1 (activating transcription factor 1)
- TEDC2 (tubulin epsilon and delta complex 2)
- HNRNPH3 (heterogeneous nuclear ribonucleoprotein H3)
- ADRA2B (adrenoceptor alpha 2B)
- EDEM3 (ER degradation enhancing alpha-mannosidase like protein 3)
- CEP72 (centrosomal protein 72)
- ATXN2L (ataxin 2 like)
- NPAS1 (neuronal PAS domain protein 1)
- GFAP (glial fibrillary acidic protein)
- ARHGAP22 (Rho GTPase activating protein 22)
- CLN8 (CLN8 transmembrane ER and ERGIC protein)
- PIN1P1 (peptidylprolyl cis/trans isomerase, NIMA-interacting 1 pseudogene 1)
- ATP1A1 (ATPase Na+/K+ transporting subunit alpha 1)
- ITIH3 (inter-alpha-trypsin inhibitor heavy chain 3)
- UNC93B1 (unc-93B1 regulator of TLR signaling)
- SMARCA4 (SWI/SNF related BAF chromatin remodeling complex subunit ATPase 4)
- ARHGAP19 (Rho GTPase activating protein 19)
- CTBP2 (C-terminal binding protein 2)
- HTR5A (5-hydroxytryptamine receptor 5A)
- PHGDH (phosphoglycerate dehydrogenase)
- NEU2 (neuraminidase 2)
- KIF18B (kinesin family member 18B)
- CCDC106 (coiled-coil domain containing 106)
- ADH5 (alcohol dehydrogenase 5 (class III), chi polypeptide)
- ENSA (endosulfine alpha)
- DKK3 (dickkopf Wnt signaling pathway inhibitor 3)
- DUSP22 (dual specificity phosphatase 22)
- CYP2R1 (cytochrome P450 family 2 subfamily R member 1)
- FRMPD1 (FERM and PDZ domain containing 1)
- APOE (apolipoprotein E)
- NPHP4 (nephrocystin 4)
- HMBS (hydroxymethylbilane synthase)
- SRCAP (Snf2 related CREBBP activator protein)
- LEPR (leptin receptor)
- PTPRC (protein tyrosine phosphatase receptor type C)
- CLU (clusterin)
- ADAR (adenosine deaminase RNA specific)
- RENBP (renin binding protein)
- RRAGA (Ras related GTP binding A)
- APBA1 (amyloid beta precursor protein binding family A member 1)
- NOS3 (nitric oxide synthase 3)
- CEP85 (centrosomal protein 85)
- POGLUT2 (protein O-glucosyltransferase 2)
- KARS1 (lysyl-tRNA synthetase 1)
- OR2B2 (olfactory receptor family 2 subfamily B member 2)
- KCTD14 (potassium channel tetramerization domain containing 14)
- EHMT1 (euchromatic histone lysine methyltransferase 1)
- GRK6 (G protein-coupled receptor kinase 6)
- CA4 (carbonic anhydrase 4)
- B3GALT2 (beta-1,3-galactosyltransferase 2)
- EPS8L2 (EPS8 signaling adaptor L2)
- ALDH3A1 (aldehyde dehydrogenase 3 family member A1)
- ATXN10 (ataxin 10)
- AHCYL2 (adenosylhomocysteinase like 2)
- ARMC1 (armadillo repeat containing 1)
- CLEC4A (C-type lectin domain family 4 member A)
- ARID1A (AT-rich interaction domain 1A)
- MAP4K1 (mitogen-activated protein kinase kinase kinase kinase 1)
- HDAC6 (histone deacetylase 6)
- KCNQ2 (potassium voltage-gated channel subfamily Q member 2)
- CCND2 (cyclin D2)
- PTK2B (protein tyrosine kinase 2 beta)
- CCDC144A (coiled-coil domain containing 144A)
- EI24 (EI24 autophagy associated transmembrane protein)
- AGRN (agrin)
- CYP51A1 (cytochrome P450 family 51 subfamily A member 1)
- RFNG (RFNG O-fucosylpeptide 3-beta-N-acetylglucosaminyltransferase)

Down-regulated or lower (58):
- ACTN4 (actinin alpha 4)
- ADGRE3 (adhesion G protein-coupled receptor E3)
- ADM (adrenomedullin)
- AMH (anti-Mullerian hormone)
- ANXA2 (annexin A2)
- APOC4 (apolipoprotein C4)
- ARL4C (ARF like GTPase 4C)
- ASGR2 (asialoglycoprotein receptor 2)
- ASH1L (ASH1 like histone lysine methyltransferase)
- ATG2B (autophagy related 2B)
- ATXN7L1 (ataxin 7 like 1)
- B3GALT1 (beta-1,3-galactosyltransferase 1)
- BMP7 (bone morphogenetic protein 7)
- BRCA2 (BRCA2 DNA repair associated)
- BRD4 (bromodomain containing 4)
- C8A (complement C8 alpha chain)
- CAPZB (capping actin protein of muscle Z-line subunit beta)
- CD7 (CD7 molecule)
- CDHR5 (cadherin related family member 5)
- CIAO3 (cytosolic iron-sulfur assembly component 3)
- CNOT4 (CCR4-NOT transcription complex subunit 4)
- CRB1 (crumbs cell polarity complex component 1)
- CYP1A1 (cytochrome P450 family 1 subfamily A member 1)
- DDX3X (DEAD-box helicase 3 X-linked)
- DEGS1 (delta 4-desaturase, sphingolipid 1)
- DMAC2L (distal membrane arm assembly component 2 like)
- DSCC1 (DNA replication and sister chromatid cohesion 1)
- DZIP3 (DAZ interacting zinc finger protein 3)
- EED (embryonic ectoderm development)
- EGFL6 (EGF like domain multiple 6)
- EIF4EBP1 (eukaryotic translation initiation factor 4E binding protein 1)
- FABP7 (fatty acid binding protein 7)
- FGFR2 (fibroblast growth factor receptor 2)
- GABRA4 (gamma-aminobutyric acid type A receptor subunit alpha4)
- GALNT11 (polypeptide N-acetylgalactosaminyltransferase 11)
- GDI2 (GDP dissociation inhibitor 2)
- GINS1 (GINS complex subunit 1)
- GNPDA1 (glucosamine-6-phosphate deaminase 1)
- H3C8 (H3 clustered histone 8)
- HTR2C (5-hydroxytryptamine receptor 2C)
- HTR3A (5-hydroxytryptamine receptor 3A)
- IFNA2 (interferon alpha 2)
- JMJD6 (jumonji domain containing 6, arginine demethylase and lysine hydroxylase)
- LYRM1 (LYR motif containing 1)
- METRN (meteorin, glial cell differentiation regulator)
- MYBL2 (MYB proto-oncogene like 2)
- NIPSNAP2 (nipsnap homolog 2)
- OXCT1 (3-oxoacid CoA-transferase 1)
- RFX5 (regulatory factor X5)
- S100A13 (S100 calcium binding protein A13)
- SRC (SRC proto-oncogene, non-receptor tyrosine kinase)
- STAT5B (signal transducer and activator of transcription 5B)
- TIMM17B (translocase of inner mitochondrial membrane 17B)
- TOP2A (DNA topoisomerase II alpha)
- TPD52L2 (TPD52 like 2)
- TSPAN4 (tetraspanin 4)
- UBE3C (ubiquitin protein ligase E3C)
- ZC2HC1C (zinc finger C2HC-type containing 1C)

Gene list: CPC020 PC3 24H-BRD-K06009608-10.0
